# C11orf71

Organism: Homo sapiens
Source: CM4AI KOLF21J CRISPRi Gene Perturbation Atlas, Harmonizome

Up-regulated genes (271):
PIWIL3, ASIC4, TRPM8, BAG1, HRCT1, EPHA5, KCNK15, SPMIP7, GPRASP3, PRELP, LMF2, ZBBX, NOXO1, P2RX3, RTL9, OR2J2, P2RY13, BTLA, PLA2G12B, PPP1R14C, USP26, UCP3, CCDC158, NPAP1, LTC4S,
EMILIN3, AMN, LGALS2, TTYH2, RANBP3L, ADAM18, AGAP2, GOLGA8T, LRRC10B, MYMX, FRAS1, MYL7, ARHGAP36, ZCCHC2, CIMAP1B, CBX8, CIITA, UBA52, PTPRK, CCDC190, FUT6, C21orf140, CH25H, IFIT1B, BCO1,
EP400, PCDHA8, SHISA9, GPR20, NAT16, DTD2, HERPUD1, FGF4, PTPN20, NANOS3, MR1, RETNLB, SDSL, NCKAP1L, CSTL1, TEX48, BTC, PCDHA1, DPEP3, SPRYD3, PNMA6A, FGF9, SHC4, CST7, OLFM4,
CD300A, KCNA2, IL5, THEM5, SULT6B1, C17orf114, XKR5, PABPC1L, R3HDML, ZNF853, OR6F1, FOXRED2, FNDC9, GRIN1, USH1G, CDSN, FSCN2, CPLX4, ZBED6, SLC36A3, PRPSAP2, YY2, PCDHGA5, ADRA1B, JAML,
RASGRP3, TMEM213, DHH, SPINK6, NPY2R, ASB17, COL6A5, OVCH1, SYT5, PIH1D2, TTLL2, TRPC5OS, RUSF1, PKDREJ, MTTP, EYA4, KASH5, LIPN, UBE2NL, SIAH3, DRD4, SLC47A2, KCNV1, TEX38, ZSWIM9,
LTB, SLC5A9, LDHC, GPR34, CTRB1, GPR101, TMEM132D, RNF222, TTC16, BRDT, MYOM3, AIF1L, WNT3A, ZNF254, COXFA4L2, DDX60L, VTCN1, DNASE1L2, PCDHB11, SERPINB10, CENPP, FABP4, SCARA5, LMNTD1, SEZ6L,
NYX, GAGE10, UBE2U, MOV10L1, SLC2A5, MAGEC3, SIGLEC7, AIMP2, FRS3, WFDC10A, TENT5D, GABRR3, DCAKD, PAPOLB, ADAMTSL2, AVL9, SH3TC2, PRB4, TSPAN8, POTEI, TBX20, PLA2G2C, HNRNPAB, SYCE2, PRSS22,
TMPRSS12, S100A1, SERPINB8, GABRA6, GSDMA, RNF17, AKR7A3, GZMM, ZAR1, MRM1, GPR83, TTF1, GPRASP1, ALG10B, KLK7, CLOCK, RAB27B, SIRT2, IGFBP7, PCDHA13, PCDHGC3, VSIR, MSMP, SORL1, GRM6,
TYMP, CD200R1, HBA2, KLHL34, RUMY3, APLN, PFN4, NDUFA8, B4GALNT1, TPRX1, MIP, DMRT1, SBSN, ATP1A4, ITK, POSTN, MEOX2, EZHIP, SPHKAP, GARIN5B, EGLN1, SLC4A1, MGAM, THOC7, CXCR5,
CIROP, VWA3A, CLEC4G, FAM229A, USP32, ZCCHC12, TARM1, AP3B2, EVPL, TM4SF20, NPB, GATA5, FAM9B, CHRNA10, TAS2R31, TEX46, LOXL3, PLA2G4C, CHCT1, DDN, PROKR2, ERICH6B, ACTL10, CES4A, C11orf65,
NOX1, GDPD3, CRH, RAMAC, IGIP, EPB42, ALOXE3, SPMAP2L, PHYHIPL, DNAAF19, SV2B, TREM1, C19orf67, FAM3D, BEST3, ABTB2, ATP1A3, GMIP, LRRC61, S100B, DUSP9
